LJP005 SKBR3 24H-trametinib-0.12
Homo sapiens, Enrichr library LINCS L1000 Chem Pert

Set type: genes differentially expressed after treatment with a drug or compound
Resource: https://clue.io/

Up-regulated or higher (49):
- RAD23B (RAD23 nucleotide excision repair protein B)
- ETS2 (ETS proto-oncogene 2, transcription factor)
- AUTS2 (activator of transcription and developmental regulator AUTS2)
- CSTA (cystatin A)
- LGR5 (leucine rich repeat containing G protein-coupled receptor 5)
- ADRB2 (adrenoceptor beta 2)
- IGLV2-23 (immunoglobulin lambda variable 2-23)
- GLUL (glutamate-ammonia ligase)
- NDRG1 (N-myc downstream regulated 1)
- LPL (lipoprotein lipase)
- CXCL13 (C-X-C motif chemokine ligand 13)
- SLC16A3 (solute carrier family 16 member 3)
- KCNJ2 (potassium inwardly rectifying channel subfamily J member 2)
- TPSB2 (tryptase beta 2)
- ALDH2 (aldehyde dehydrogenase 2 family member)
- PLAC8 (placenta associated 8)
- TPM1 (tropomyosin 1)
- EPHB2 (EPH receptor B2)
- GRWD1 (glutamate rich WD repeat containing 1)
- OXSR1 (oxidative stress responsive kinase 1)
- ID1 (inhibitor of DNA binding 1)
- JCHAIN (joining chain of multimeric IgA and IgM)
- TFRC (transferrin receptor)
- SERPINF1 (serpin family F member 1)
- CEBPA (CCAAT enhancer binding protein alpha)
- MKNK1 (MAPK interacting serine/threonine kinase 1)
- CYB5A (cytochrome b5 type A)
- CORO1C (coronin 1C)
- COL1A1 (collagen type I alpha 1 chain)
- CNN3 (calponin 3)
- TPSAB1 (tryptase alpha/beta 1)
- HCAR3 (hydroxycarboxylic acid receptor 3)
- LGALS1 (galectin 1)
- RXRA (retinoid X receptor alpha)
- DSTN (destrin, actin depolymerizing factor)
- IGKC (immunoglobulin kappa constant)
- RGS2 (regulator of G protein signaling 2)
- LGALS3 (galectin 3)
- BHLHE40 (basic helix-loop-helix family member e40)
- NDRG2 (NDRG family member 2)
- MTSS1 (MTSS I-BAR domain containing 1)
- PDZD2 (PDZ domain containing 2)
- LIMCH1 (LIM and calponin homology domains 1)
- SMAD7 (SMAD family member 7)
- IGHM (immunoglobulin heavy constant mu)
- AXL (AXL receptor tyrosine kinase)
- EPB41L4B (erythrocyte membrane protein band 4.1 like 4B)
- IGKV4-1 (immunoglobulin kappa variable 4-1)
- DUSP10 (dual specificity phosphatase 10)

Down-regulated or lower (21):
ALDH1A2, TFF1, IL1R2, AK4, CASP10, SFRP1, THBS2, TACSTD2, WT1, CCND1, SPP1, RAP1GAP, CCNE2, IGF2BP3, DDX3Y, FAS, LY6E, CXCL8, ANXA10, TNNT1, IFI16
